Organism: Homo sapiens
Source: Harmonizome dataset CM4AI KOLF21J CRISPRi Gene Perturbation Atlas
Set type: gene perturbation
Association: gene-gene perturbation associations by differential expression of gene A following perturbation of gene B
Measurement: gene expression by RNA-seq

Increased expression (241):
FPR1, TRAPPC3L, C5orf46, FBXO40, P2RX1, GALNT5, RSPH4A, AGXT2, KCNK15, CPA4, SLC6A12, MYH13, LMNTD1, NT5C1A, TMEM121, SPAG6, FAIM2, OR8J1, RTL9, DRD5, CELA3B, LRRC61, TCHH, OR8A1, OR52A5,
MC4R, SSTR1, CELA3A, MAGEA2, GRXCR1, RAET1G, RAET1E, CFHR3, INHBB, PDE6A, MYO7B, CRYGC, CARD16, MAGEB16, DDN, PDZD9, DCDC2, GNG13, C3orf22, OR2AJ1, TNS4, UBA7, FABP12, IVD, MLNR,
ADAT3, TRPV6, OPRL1, HEPHL1, CSTL1, GNRH2, GFAP, OLIG3, FOLR3, OLFM4, WNT8B, COPZ2, SPATA31G1, RAG1, HBG2, CD300LF, VN1R1, ADGRG7, ELOVL3, PDC, ULBP1, TRIM31, OR51M1, SFTPA2, GIPC3,
SPMIP7, SPEGNB, DPEP2NB, DAAM2-AS1, CPNE8-AS1, SMIM43, SMIM35, CCDC187, LORICRIN, MISP3, DYNLRB2, F5, MYH15, AWAT1, CXCL16, LDHAL6B, ANXA10, OR51B5, ISOC2, CCDC17, TUBA3D, RLBP1, PGC, SLAMF7, GATA3,
LGSN, GDF6, DDTL, UTS2, NR0B2, CCR4, GJD2, ARMS2, PIWIL2, OR2A5, GCM2, LCN1, CEBPE, CERKL, HCRT, GRK1, AQP9, ANKRD60, DGCR6, CYP2A6, SUPT20HL1, A3GALT2, NPAS4, CHRM4, CACFD1,
MC5R, MAPK11, TRIM29, HSPB9, ONECUT3, MCIDAS, KLF2, SLC52A1, KCNV1, ZC3H12D, SYNGR4, INSM1, LHX3, EFCC1, SERPINB7, CXorf49C, PLA2G5, THBD, TEKT2, PKDREJ, SPINK9, SPATA3, C16orf78, CPA3, DIAPH1,
ENTPD8, PHACTR3, P2RY13, GOLGA8T, NRXN1, ALLC, PRSS22, FGF7, NLRP6, EPHB3, MPP4, MMP13, SDSL, TAS2R46, XCR1, SLC10A5, CRYAA, TPH1, DSPP, NR5A1, CD84, MRGPRX3, PPY, MEIG1, LHB,
ANKRD30B, DHRS9, CACNG3, PTGS1, VPS37C, PTGIS, ACKR3, CYP3A7, CD48, NMUR1, EXOC6B, ECD, FPGS, SLC25A40, FGFBP3, SHCBP1L, ITGB7, CCDC27, PM20D1, UBE2E2, OR52N2, TOX3, CLU, PSENEN, LTBP2,
SKIC3, CFAP299, ADCK1, DAPK1, GLI3, COL9A2, CBX7, MARCHF6, LAMP2, EDAR, APOBEC3C, VPS13B, ZNF697, PIK3R1, SLC16A9, MIB2, TMA16, THEM6, H2AC8, ASH1L, RAB12, MMP26, SLC44A1, PKN2, MGAT4B,
HAPLN4, ZMYM5, RPGR, SMIM18, FER, CELSR1, JAM2, RAP1GAP, AMMECR1, SELENOI, CYP4V2, NUB1, KIAA0319L, IST1, KBTBD3, DLGAP1

Decreased expression (109):
CYP2C8 SPMIP2 C2orf80 CLNK DCAF12L1 DNAJC5G STAB2 GJA9 C7orf78 SMKR1 NRSN1 TIMD4 UPF3A PLEK2 SLC5A1 ZAR1L FNDC1 PCDHB12 TWIST1 GYS2 TBX20 CES3 CCDC110 TMPRSS11A ADGRE3
COXFA4L3 DEPDC5 PDE7B C19orf33 PXDNL THRSP POSTN TMEM132E BTNL2 RAB27B GABRR2 LOC112694756 CD28 UBXN10 ATP10B PTPN22 EPHA10 POLR3H GLDN INSL3 ABHD15 OR56A3 GCNT3 PIK3IP1 ANKS4B
SMPD3 MGP SPMIP11 GPR146 NPNT ANO3 GTSF1 DNASE2 SFXN3 HEG1 PDIK1L DENND5A GCC1 DNAJC16 DGCR8 STMP1 GDF15 TRIM25 DMWD PHLDA2 NFE2L3 CNOT12 NUP153 ABHD6 SLC2A14
RNF19B DRC9 MTMR1 ZBED11 RECQL CDC42SE1 LIN7B SEMG1 REEP2 SMTNL1 CDH15 KCNJ2 DRC2 NEMP1 DDX25 RASSF6 NR1I3 GRM4 PITPNM2 DUSP23 NRXN2 MBD2 DESI1 AKR1C3 MAGI2
TESC KLK13 PSD3 PEX39 ITGB5 ZNF800 C2orf69 RAMACL PHF7

Gene set: DEDD
death effector domain containing. This gene encodes a protein that contains a death effector domain (DED). DED is a protein-protein interaction domain shared by adaptors, regulators and executors of the programmed cell death pathway. Overexpression of this gene was shown to induce weak apoptosis. Upon stimulation, this protein was found to translocate from cytoplasm to nucleus and colocalize with UBTF, a basal factor required for RNA polymerase I transcription, in the nucleolus. At least three transcript variants encoding the same protein have been found for this gene. [provided by RefSeq, Jul 2008] (NCBI Entrez Gene Database, 9191)
